# HSF1 (DataSet_01_155)

Organism: Homo sapiens
Source: KnockTF
Method: differential expression after knockdown or knockout of a transcription factor or cofactor; direction is not given

Most changed genes, in the source's order (500):
HSPA6, OLR1, KRTAP1-5, HSF1, MAP2, ZBED2, NLRP10, EPPK1, GIMAP4, DIO2, ANXA3, HSPA1L, MIOX, RELN, ZNF662, KRTAP4-8, AADAC, FOLR1, MYOCD, TRHR, MTNR1A, CCDC87, F3, HSD17B3, PLA1A,
MS4A12, H2BC4, TDRD10, GPR180, KRT33A, HHIPL1, AGR3, C7, KRTAP3-1, NGF, KRT16, TMEM31, ADGRD1, HPR, CRYBA1, ADA2, CRISPLD1, LIMCH1, KLHDC9, ITGA1, HSPB1, RCAN2, SNX31, GMPR, TRPA1,
LRRC25, P2RY6, GPR88, FES, CLEC5A, BMX, LIN28A, CPA3, HORMAD2, BMPER, USHBP1, KIAA0087, P2RX3, TAS2R41, STXBP6, C4BPB, KRTAP4-9, ERC2, ITGA10, H2BC11, FGF10, H1-1, CD3E, ALDH1A1, FABP2,
TMEM65, TSSK4, GFRA1, OLFML2A, BAG3, PLEKHG7, TEX44, ATXN3L, KRT71, S100A7, HSD11B1, USP29, VSNL1, OR2L13, PHLDA2, FERMT3, ADAMTS6, TACC1, H2BC12, FGF20, ARHGEF33, BTBD17, FKBP5, GRID2, SLC10A2,
TFF1, GPR171, PSG7, HK3, IGFL1, CYP39A1, LOC100129620, CNN1, CDA, IFITM1, AANAT, RFPL1S, CRYAB, CLCA4, TNFSF13, TMCO2, SPP1, UGT2B4, LRRTM1, ACTRT2, MMP3, RTL3, CT62, HMGN3, C1orf87,
SERPINH1, LOC646762, ENPP6, SEMA7A, DMBX1, DNAH9, TSPAN2, SSC5D, SLC35A5, FRAS1, KRTAP4-7, RSPO3, OLFM4, TCF7L1, ANKRD1, NPPB, TEKTL1, ANO2, BARX2, SCN4B, ASF1A, SORCS3, LOC441454, FAM99B, HYDIN,
VGLL2, KRT4, GPX5, ADGRG7, SLC25A31, H3C8, HHAT, ODAD3, CA9, CA5A, RASSF5, EDN1, MLN, LRIT1, TTC16, IGSF3, CLEC14A, GADD45G, PDE4B, PHOX2B, BEST2, AQP8, SESTD1, RAB9BP1, FAM171A2,
FMO1, HSPA4L, KIF2B, FSD2, H2BC21, ALPP, DMRTA1, VNN2, CLSTN2, EXOC3L2, HHIP, CHI3L2, ROS1, H2BC9, SP5, CHRM1, ENDOU, CIMIP1, CFAP95, MFAP4, FOLH1B, TLL1, TMC1, CST7, KIT,
MXRA5, SOX8, F2RL1, HYAL1, LPIN3, KRT37, CTHRC1, OR51B6, ATP8B4, KCNA6, SLC6A1, IZUMO2, OR2F2, KCND1, TRIM6, NR3C2, PCDHGA9, HCRT, ELSPBP1, ART3, HACD2, TBC1D10C, SCGB3A1, CCDC85A, MVD,
EPYC, LRRC17, CARTPT, ZNF750, NEUROD4, ABI3, KCND3, FNDC1, S100A5, TCF15, HIF1AN, TULP2, AFM, GPR34, H2BC3, IL33R, WNT9B, FBXO39, H2BC6, PDCD1LG2, PRSS30P, TNNI2, TBX4, ARID3B, AKT1S1,
COLEC12, CAV3, H2AC6, CHRNA9, GREM2, CHN2, FAM3D, GNRHR, CXorf65, NEK10, DEFB129, POM121L10P, CDC50A, ADAMTS5, CLU, GBP2, PCMTD2, TMEM26, IL23R, PWWP3B, ROPN1B, GPR162, ROPN1, TSSK3, MAP7,
SCRT1, ADAMTS3, C1orf115, LRFN2, IL38, PCSK1, RBMS1, ID2B, FBP1, PALM2AKAP2, TAS1R2, CXCR1, KASH5, POLR3E, DHH, FAAH, GNA15, CEBPE, DUSP21, DUSP26, LAYN, MGC15885, ADAMDEC1, INMT, CHST1,
TNS4, CAPSL, GPRIN3, GIMAP7, COX8C, SPIC, CEACAM4, WBP2NL, CHST15, MAMDC4, DTHD1, PADI3, H2BC5, ETV7, GRAMD1C, SOX6, OR51E1, CTCFL, GCM1, GLRA2, ATP6V0E2, ITGA9, MBL2, RCAN3, LOC284294,
EPDR1, KCNJ16, RGS7, NEUROG2, RFPL2, RSPO1, CASP14, ELFN2, THSD7A, CRNN, NID2, ZBTB12, ZSWIM4, MEOX2, VAV1, MGC2889, ADAM6, PTH2, ROPN1L, HMOX1, SLC5A7, RASGEF1C, HABP2, RGS18, DYDC2,
GJB3, ZNF80, PEBP4, MYH15, TMT1A, IL11, CA2, FAS-AS1, TAS2R38, POSTN, LINC01554, STMN3, H4C8, ST8SIA4, DEDD2, RNF112, ESRRG, TSPOAP1, KCNH3, GNPDA1, WFDC12, ASB15, LOC100268168, CA11, RGS22,
SERPINA1, FABP7, RLBP1, FLJ16779, SPINK2, FSTL1, ANKRD46, RNF32-DT, CCDC102B, THBS2, MGP, CRTAM, SGK2, SLC47A2, PRDM6, ENGASE, VCAM1, NR4A2, TAAR5, TRIM29, TNFRSF12A, BLK, GRM2, OR10C1, NKX2-3,
LOC100499194, LYZL6, PNLIP, SYPL2, TPRXL, JAKMIP1, IER5L, LRRC4C, IRGM, SULT1C2, GNAT3, COL5A1, FOLH1, CILK1, APOBEC3D, SAG, TMEM95, PXDNL, C3orf36, DRC2, SERPINB2, SLC6A12, NLRP12, LRRN4CL, PCDH18,
TMTC3, RIMS1, ODAD1, PLD6, APOBEC1, KRT84, MASTL, NRXN3, CKAP2L, ABHD2, ATP7B, LEFTY1, RBP3, SOX18, ANKRA2, LRRC55, MCM9, SERPINA6, SMAD7, SLC12A8, ANKRD45, SERPINF1, ITGAM, SMIM43, CYP4X1,
DYDC1, GPR35, SH2D5, TMEM88, SERPINB7, TMEM45A, PROC, TIPE2, C21orf91, MMP8, EGF, PROX2, IL32, CD96, SNAI2, LRRC36, MUSK, C11orf21, TMEM176A, HES4, POF1B, CPA5, TPRG1, ZHX3, ABCG8,
HIVEP3, RNASE11, RTN4RL2, NKAIN1, UGT2A3, RFX6, NRM, PGLYRP1, CNDP1, ARMC3, BCL2A1, ARRDC4, PF4V1, PBX1, ECSCR, YOD1, UPK3A, PSG6, CD200, RPL3L, CHST13, PLD1, GSDMC, FFAR1, C2CD4A
